# BID

Organism: Homo sapiens
Source: Harmonizome dataset LINCS L1000 CMAP CRISPR Knockout Consensus Signatures
Set type: gene perturbation
Association: gene-gene associations by differential expression of gene A following perturbation of gene B
Measurement: gene expression by L1000 assay

BH3 interacting domain death agonist. This gene encodes a death agonist that heterodimerizes with either agonist BAX or antagonist BCL2. The encoded protein is a member of the BCL-2 family of cell death regulators. It is a mediator of mitochondrial damage induced by caspase-8 (CASP8); CASP8 cleaves this encoded protein, and the COOH-terminal part translocates to mitochondria where it triggers cytochrome c release. Multiple alternatively spliced transcript variants have been found, but the full-length nature of some variants has not been defined. [provided by RefSeq, Jul 2008] (NCBI Entrez Gene Database, 637)

Increased expression (250):
TNFSF10 SSBP2 SLPI TACSTD2 SERPINB2 S100A9 CSTA UCHL1 LCN2 HSPA1A IL1RN LTF CCL20 MMP7 TIMM22 BAMBI DEFB1 CLDN10 AKR1C3 NIBAN1 CXCL8 S100P CXCL5 MAL RNF167
OXTR BASP1 S100A8 ADO PPP1R15A MSMB MLF1 GABRP ARHGEF3 PI3 PITX3 PDZK1IP1 TM4SF1 KCNJ16 CALB1 KRT13 SPRR3 PRAME FXYD3 SCEL ABHD4 BPGM KRT15 KRT6A PLBD1
AQP3 EYA2 NEU1 CDH2 CRYAB CD59 XIC TNFAIP3 F5 ACP3 AKR1B10 PCOLCE2 NQO1 CNOT4 RASGRP1 WNT5A TSPAN8 ATP6V1D GABARAPL1 ME1 TRIM16 EMX2 ANKRD13C-DT NEDD9 CRISP3
PLCB1 NDP DRC9 RBKS PSAP STK38L SLC6A14 TSPAN1 MVP ATXN1 NME5 BCL2A1 INPP4B SULT1C2 FOLR1 GSTP1 CYP1B1 VLDLR PARL SLC18A1 H2AC6 TNIP1 KYNU KRT5 LGALS3
FOSL2 CYP4B1 GPX3 SNAP25 SLC22A4 RRAS SNHG32 RWDD2A TOX MT1X KLK11 CHI3L2 CXCL3 CARMIL1 PTHLH OPTN LZTS3 RRAGD TFPI2 EGR2 MXI1 SLC16A4 RGS20 S100A11 ALDH1A1
ALOX5AP KLK10 GREB1 SH3GL2 ZIC1 PGD S100A12 MAP9 MUC5B ANXA1 SLC4A4 YPEL5 ZNF185 LAMC2 LOC730101 ELF3 BBOF1 ZNF277 SLC25A46 MMP1 PLIN3 SLC7A11 TREM1 KRT14 DNAJB1
PITX1 AK4 TUBB2A ERAP2 ZNF410 NKX3-1 TNF GM2A QPCT SPRR1B PLCB4 TRIM38 GSDME ATF3 FBXO11 BBOX1 ANXA2P2 COG5 DNAJB2 DHRS9 RHCG GRN SOSTDC1 AKR1C2 ADAMTS5
ALDH3A1 IL33R S100A2 CDH6 CETN2 STEAP1 FGF2 SAT1 IFI27 GPRC5A FOXG1 SERPINB6 ADAMTS1 IFT70A BCAT1 ANXA11 ATP6V1F PITPNC1 DNAJB9 CAPG AKAP12 RIT1 BTG2 CRIPT NRCAM
TPM4 NUPR1 RCBTB2 LPAR6 NPR3 SEC13 TFDP2 PELI2 CTSC MAOB COG7 IFT20 TMEM242 SCGB1A1 FCN1 DSP ALDH3B1 MSLN ZBED8 SLC12A1 TKTL1 UPK1B CYB5A RPP40 KL
CDKN1A GCLC ORC5 ANKRD6 SLC25A16 AGTPBP1 PBXIP1 CRTAM RABAC1 SASH3 EPHX1 BPHL ST8SIA1 RPL23AP7 CROT SFRP1 TPD52L1 IL1A CPD SELL CXCL2 ID4 ARL8B BUD31 IL1B

Decreased expression (249):
CXCL14 LSM5 MAP7 FRZB ASPN SDC1 CA2 COL6A2 MXRA8 TFF3 CDH11 CILP HSD17B2 LXN RPS4Y1 CHAC1 SLC20A1 CASP2 SLC5A6 TSPAN13 SLC38A1 PRDX2 COL10A1 LRRC15 SELENOP
PDGFRA SERPINF1 CD36 ACSL5 FASN SNAI2 COMP ADGRF5 PCOLCE CXCL9 TARDBP SLC29A1 LAMP5 MFAP2 SPRED2 CDC20 FABP4 AEBP1 NID2 HNRNPL RAPGEF5 RTN2 ANKRD10 BGN HOXD1
SPRY2 ANGPTL2 KIF14 TAGLN HNRNPA3 JCHAIN MMP11 MUC2 SPRY4 CLEC2B FSTL1 ISYNA1 METRN OIP5 CFD SCD CHST2 LMNB1 RAPSN COL3A1 FANCG CDCA4 LY6E TMEM158 GREM1
ABCA2 GAS1 TPSAB1 LRP8 POLE2 TPBG OLFM1 HELLS DNMT1 PAFAH1B1 RPA3 KRT20 UGT2B17 DDR2 EEF1A2 TIMP3 ID2 TGFB3 SKP2 RARRES2 GTSE1 RNF38 RASGRP3 FANCI MXRA5
RGS5 SPINK1 IGF1 CXCL12 UGT2B15 PFDN4 GLT8D2 AZGP1 TMEM204 RGS16 COL8A2 TNS3 ACKR3 HMGB3 MELK DHFR AGAP1 TENT4A TPD52 PRC1 GNG10 COL11A1 ZBTB18 POSTN PHF10
SLC25A15 FUT1 PLN ETS2 TBC1D9 AGPAT5 CLC THY1 CIT CPT1A SDC3 PBX3 ATP8B1 ATP2A3 PMP22 TIMELESS PLA2G2A THBS2 STT3A SKIC2 NNMT HSPA13 STK10 CTSK ZBTB20
GUCA2A AREG MCM4 CD40 PLEKHM1 TXLNA KIF18B PRKDC NPTX2 C1QB DPY19L1 GSE1 KCNJ2 FBXW12 PCGF3 MMP2 CCL11 GPAA1 KDM5D RAP1GAP TMT1A HNRNPA2B1 ADIRF GRAMD4 ELN
CHST1 PLK1 GPA33 ZNF160 SUN1 ELAC2 SEPTIN10 RAD21 ADGRG6 CEL IPO9 ZBED5 SNRNP40 PPFIBP2 NEMP1 DNASE1L3 DNAJA3 DYNLL1 EXOSC10 TRIB2 CBX1 MMD ARNT2 SUV39H1 RCN2
EIF5A ACAA2 FLT1 KLF13 TNC FBLN2 HNRNPR FAM3C PLCXD1 THOC6 LUM PCLAF PDGFD PNN FBXO2 SPRY1 CSF2RB AKT1 CHIC2 PDGFRL STEAP3 FBLN1 TK1 NDUFB6 ARPP19
NCAPD3 TACC3 DUT UNC5B ABHD3 UBR7 MBOAT7 MYH11 OSBPL10 EML4 PLEC HERC2 PRRX1 TOB1 NUTF2 MAP3K5 DVL1 ERBB3 ENPP1 CBX5 MAD2L1 PCDH17 NPY1R PAQR4

Link: https://ncbi.nlm.nih.gov/gene/637
